CRCGN015_HEPG2_48H:H03
Homo sapiens, Harmonizome dataset Carcinogenome Chemical Perturbation Carcinogenicity Signatures

3,3'-dimethoxybenzidine.2hcl 11.27 um perturbation at 48 h in HEPG2 (Carcinogenome)

Set type: small molecule perturbation
Association: gene-small molecule perturbation associations by differential expression of gene following small molecule perturbation
Measurement: gene expression by L1000 assay

Increased expression (5):
- PLEKHJ1 (pleckstrin homology domain containing J1)
- SCRN1 (secernin 1)
- TCTN1 (tectonic family member 1)
- LRPAP1 (LDL receptor related protein associated protein 1)
- CARMIL1 (capping protein regulator and myosin 1 linker 1)

Decreased expression (5):
KDM3A YTHDF1 NCK1 STAT1 AGL
